# CPC011 VCAP 6H-nelfinavir-10.0

Organism: Homo sapiens
Source: Enrichr library LINCS L1000 Chem Pert
Set type: genes differentially expressed after treatment with a drug or compound
Resource: https://clue.io/

Up-regulated or higher (12):
CASP1 APEH ATP2B2 ASRGL1 RBM15B ADH5 PUM2 MNAT1 DPYD HCG4B LOXL3 CLINT1

Down-regulated or lower (25):
NFATC3, ANGPT2, BEST2, IL16, GYG2, MLEC, AHCYL2, PRY, IKZF1, DUSP7, CDK10, CTNNAL1, FKBP1A, XK, AKR1A1, DDX19A, CRB1, KAT7, BAIAP3, APOF, ATN1, KHDRBS3, BTBD7, AXIN1, HACD3
